Organism: Homo sapiens
Source: Enrichr library LINCS L1000 Chem Pert
Set type: genes differentially expressed after treatment with a drug or compound
Resource: https://clue.io/

Up-regulated or higher (46):
- ZBTB35 (zinc finger and BTB domain containing 35)
- DDX60 (DExD/H-box helicase 60)
- PLEKHB1 (pleckstrin homology domain containing B1)
- CBS (cystathionine beta-synthase)
- ASNS (asparagine synthetase (glutamine-hydrolyzing))
- ARMCX2 (armadillo repeat containing X-linked 2)
- DDIT4 (DNA damage inducible transcript 4)
- CDC42EP3 (CDC42 effector protein 3)
- HERC6 (HECT and RLD domain containing E3 ubiquitin protein ligase family member 6)
- GAB2 (GRB2 associated binding protein 2)
- COL9A2 (collagen type IX alpha 2 chain)
- PHYH (phytanoyl-CoA 2-hydroxylase)
- CLIP3 (CAP-Gly domain containing linker protein 3)
- PDGFRA (platelet derived growth factor receptor alpha)
- EIF4EBP1 (eukaryotic translation initiation factor 4E binding protein 1)
- YTHDF1 (YTH N6-methyladenosine RNA binding protein F1)
- KRT7 (keratin 7)
- TFF3 (trefoil factor 3)
- IFIT1 (interferon induced protein with tetratricopeptide repeats 1)
- EPHX1 (epoxide hydrolase 1)
- PTN (pleiotrophin)
- FOLR1 (folate receptor alpha)
- MT1E (metallothionein 1E)
- HSD17B11 (hydroxysteroid 17-beta dehydrogenase 11)
- FGFR1 (fibroblast growth factor receptor 1)
- IFIT3 (interferon induced protein with tetratricopeptide repeats 3)
- ADAMTS5 (ADAM metallopeptidase with thrombospondin type 1 motif 5)
- GLDC (glycine decarboxylase)
- BST2 (bone marrow stromal cell antigen 2)
- GPATCH8 (G-patch domain containing 8)
- IFITM3 (interferon induced transmembrane protein 3)
- STC2 (stanniocalcin 2)
- CYTH1 (cytohesin 1)
- SLC4A4 (solute carrier family 4 member 4)
- HTATIP2 (HIV-1 Tat interactive protein 2)
- MT1F (metallothionein 1F)
- EPRS1 (glutamyl-prolyl-tRNA synthetase 1)
- PFKP (phosphofructokinase, platelet)
- PYCR1 (pyrroline-5-carboxylate reductase 1)
- CCDC92 (coiled-coil domain containing 92)
- PHGDH (phosphoglycerate dehydrogenase)
- HNMT (histamine N-methyltransferase)
- NQO1 (NAD(P)H quinone dehydrogenase 1)
- MT1M (metallothionein 1M)
- CELF2 (CUGBP Elav-like family member 2)
- MYB (MYB proto-oncogene, transcription factor)

Down-regulated or lower (31):
- AHNAK2 (AHNAK nucleoprotein 2)
- ALDH5A1 (aldehyde dehydrogenase 5 family member A1)
- AOPEP (aminopeptidase O (putative))
- ASPN (asporin)
- CDKN2C (cyclin dependent kinase inhibitor 2C)
- CSF2RB (colony stimulating factor 2 receptor subunit beta)
- DKK1 (dickkopf Wnt signaling pathway inhibitor 1)
- EPHA3 (EPH receptor A3)
- GABRE (gamma-aminobutyric acid type A receptor subunit epsilon)
- H4C3 (H4 clustered histone 3)
- IL13RA2 (interleukin 13 receptor subunit alpha 2)
- ITGA6 (integrin subunit alpha 6)
- LEF1 (lymphoid enhancer binding factor 1)
- MAN1A1 (mannosidase alpha class 1A member 1)
- NEFL (neurofilament light chain)
- PLA2G2A (phospholipase A2 group IIA)
- PLAT (plasminogen activator, tissue type)
- PRKAR2B (protein kinase cAMP-dependent type II regulatory subunit beta)
- RGS2 (regulator of G protein signaling 2)
- RRAGD (Ras related GTP binding D)
- S100A9 (S100 calcium binding protein A9)
- S100P (S100 calcium binding protein P)
- SCD (stearoyl-CoA desaturase)
- SRGN (serglycin)
- TBC1D9 (TBC1 domain family member 9)
- TFRC (transferrin receptor)
- TMEM45A (transmembrane protein 45A)
- TRIM29 (tripartite motif containing 29)
- TSPAN13 (tetraspanin 13)
- WASF1 (WASP family member 1)
- ZNF331 (zinc finger protein 331)

Gene set: LJP009 HCC515 24H-pyrazolanthrone-10
